CRCGN012_HEPG2_24H:G08
Homo sapiens, Harmonizome dataset Carcinogenome Chemical Perturbation Carcinogenicity Signatures

2-[(1,1,2,2-tetrachloroethyl)sulfanyl]-3a,4,7,7a-tetrahydro-1h-isoindole-1,3(2h)-dione 20.1 um perturbation at 24 h in HEPG2 (Carcinogenome)

Set type: small molecule perturbation
Association: gene-small molecule perturbation associations by differential expression of gene following small molecule perturbation
Measurement: gene expression by L1000 assay

Increased expression (87):
CDPF1, C2CD2, PPARG, NOTCH1, POLD4, CNPY3, TUBB6, LRP10, CHN1, IER3, INPP1, SLC27A3, CBR1, RELB, FOSL1, BAMBI, BLMH, TXNRD1, SQSTM1, ALAS1, RPL39L, ABHD4, TEX10, WDR7, CLPX,
EGR1, NUDT9, TRIB1, CCDC85B, NPDC1, TOMM34, ETS1, MSRA, PRR15L, TIMP2, DFFA, PLA2G4A, PRKCQ, SNAP25, LBHD1, DUSP11, CEBPD, ADGRE5, SQOR, PSMB10, IKBKE, CAPN1, PAK1IP1, MAFF, GSTZ1,
SMAD3, TERF2IP, UBE2L6, MEST, DUSP6, DNMT3A, MAPKAPK5, SMIM40, UPP1, NOL3, MVP, STX4, ATP11B, PPP1R13B, TSPO, TNFRSF21, GOLT1B, ZNF195, TMX2, SLC35F2, GTF3C4, NDUFB7, RAB13, RAI14, TENT4A,
PPRC1, TBPL1, DRAP1, TICAM1, PLK3, CEMIP2, FHOD1, BUD31, MAN1B1, RFNG, CTSD, PIK3CA

Decreased expression (100):
- TCTN1 (tectonic family member 1)
- CDKN1B (cyclin dependent kinase inhibitor 1B)
- PYCR1 (pyrroline-5-carboxylate reductase 1)
- LDHD (lactate dehydrogenase D)
- ANKRD10 (ankyrin repeat domain 10)
- SLC7A5 (solute carrier family 7 member 5)
- PLEKHJ1 (pleckstrin homology domain containing J1)
- FGFR4 (fibroblast growth factor receptor 4)
- CDC20 (cell division cycle 20)
- CNDP2 (carnosine dipeptidase 2)
- ZW10 (zw10 kinetochore protein)
- ZMIZ1 (zinc finger MIZ-type containing 1)
- PGM1 (phosphoglucomutase 1)
- CEBPA (CCAAT enhancer binding protein alpha)
- STMN1 (stathmin 1)
- KDM3A (lysine demethylase 3A)
- HSD17B11 (hydroxysteroid 17-beta dehydrogenase 11)
- CD320 (CD320 molecule)
- ISOC1 (isochorismatase domain containing 1)
- THAP11 (THAP domain containing 11)
- TARBP1 (tRNA guanosine 2 -O-methyltransferase TARBP1)
- KLHDC2 (kelch domain containing 2)
- USP6NL (USP6 N-terminal like)
- MYBL2 (MYB proto-oncogene like 2)
- MAP4K4 (mitogen-activated protein kinase kinase kinase kinase 4)
- B4GAT1 (beta-1,4-glucuronyltransferase 1)
- DNAJA3 (DnaJ heat shock protein family (Hsp40) member A3)
- ADI1 (acireductone dioxygenase 1)
- HMGCS1 (3-hydroxy-3-methylglutaryl-CoA synthase 1)
- PSRC1 (proline and serine rich coiled-coil 1)
- DHRS7 (dehydrogenase/reductase 7)
- LBR (lamin B receptor)
- ERBB2 (erb-b2 receptor tyrosine kinase 2)
- SPAG4 (sperm associated antigen 4)
- MYLK (myosin light chain kinase)
- UBE3C (ubiquitin protein ligase E3C)
- PLK1 (polo like kinase 1)
- PHGDH (phosphoglycerate dehydrogenase)
- DAG1 (dystroglycan 1)
- HMGCR (3-hydroxy-3-methylglutaryl-CoA reductase)
- CDK1 (cyclin dependent kinase 1)
- LSM6 (LSM6 homolog, U6 small nuclear RNA and mRNA degradation associated)
- FBXL12 (F-box and leucine rich repeat protein 12)
- SUV39H1 (SUV39H1 histone lysine methyltransferase)
- ST6GALNAC2 (ST6 N-acetylgalactosaminide alpha-2,6-sialyltransferase 2)
- RBM6 (RNA binding motif protein 6)
- EGF (epidermal growth factor)
- CASP7 (caspase 7)
- NT5DC2 (5'-nucleotidase domain containing 2)
- FAIM (Fas apoptotic inhibitory molecule)
- TM9SF3 (transmembrane 9 superfamily member 3)
- CPVL (carboxypeptidase vitellogenic like)
- HERPUD1 (homocysteine inducible ER protein with ubiquitin like domain 1)
- APOA2 (apolipoprotein A2)
- PKIG (cAMP-dependent protein kinase inhibitor gamma)
- APOA1 (apolipoprotein A1)
- SOAT2 (sterol O-acyltransferase 2)
- ALDOC (aldolase, fructose-bisphosphate C)
- HMOX1 (heme oxygenase 1)
- AMBP (alpha-1-microglobulin/bikunin precursor)
- HADH (hydroxyacyl-CoA dehydrogenase)
- GNAS (GNAS complex locus)
- APOC3 (apolipoprotein C3)
- FBF1 (Fas binding factor 1)
- ZNF76 (zinc finger protein 76)
- PEG10 (paternally expressed 10)
- SLC2A10 (solute carrier family 2 member 10)
- APOB (apolipoprotein B)
- AKR7A2 (aldo-keto reductase family 7 member A2)
- C1R (complement C1r)
- SHMT1 (serine hydroxymethyltransferase 1)
- NRIP1 (nuclear receptor interacting protein 1)
- MXRA8 (matrix remodeling associated 8)
- AHSG (alpha 2-HS glycoprotein)
- NIPSNAP1 (nipsnap homolog 1)
- SERPINA5 (serpin family A member 5)
- KDELR2 (KDEL endoplasmic reticulum protein retention receptor 2)
- ALDH8A1 (aldehyde dehydrogenase 8 family member A1)
- FAM110A (family with sequence similarity 110 member A)
- SLC37A4 (solute carrier family 37 member 4)
- MAP7 (microtubule associated protein 7)
- MAPK13 (mitogen-activated protein kinase 13)
- SERPIND1 (serpin family D member 1)
- EPB41L2 (erythrocyte membrane protein band 4.1 like 2)
- HDAC1 (histone deacetylase 1)
- ERBB3 (erb-b2 receptor tyrosine kinase 3)
- CCNA2 (cyclin A2)
- ITIH3 (inter-alpha-trypsin inhibitor heavy chain 3)
- SYNE2 (spectrin repeat containing nuclear envelope protein 2)
- SLC1A4 (solute carrier family 1 member 4)
- GPC3 (glypican 3)
- SSBP2 (single stranded DNA binding protein 2)
- KIFC1 (kinesin family member C1)
- CDC25B (cell division cycle 25B)
- SERPINA3 (serpin family A member 3)
- ETFB (electron transfer flavoprotein subunit beta)
- SERPINA7 (serpin family A member 7)
- PROS1 (protein S)
- MYL9 (myosin light chain 9)
- RNF167 (ring finger protein 167)
